Organism: Homo sapiens
Source: Harmonizome dataset NIBR DRUG-seq U2OS MoA Box Gene Expression Profiles
Set type: drug perturbation
Association: gene-drug perturbation associations by differential expression of gene following drug perturbation
Measurement: gene expression by RNA-seq

Increased expression (332):
MT2A, TGM2, HRNR, TIMP1, UPP1, HSP90AB1, SMAGP, VGF, PFN1, SDC4, HMGA1, PHLDA2, SLC3A2, SSR3, PDLIM4, TAGLN, KRTAP2-3, SPHK1, CDC20, KRT18, MAFF, ADRM1, RHOF, SPNS1, EIF6,
PLEC, RPS19BP1, ATP6V0B, IMP4, ETV4, CCL3, ZNF593, PLAUR, CSNK2B, CSRP1, TM4SF1, MAP2K3, TIMM13, BUD31, MFSD2B, TAGLN3, PSMD2, CD44, FOSL1, EPHA2, AVPI1, WDR74, SNRPB, RNF145, AUP1,
C11orf24, MT1E, TOMM40, ARC, MT1X, IPO4, IER2, EXTL3, KRT17, BCL2L1, SLC52A2, KIFC3, IRGM, TMEM147, TPD52L2, KRT34, POLR3H, SERTAD1, EFHD2, MT1H, NOC2L, GSTO1, CLMB, CDPF1, NME1,
ZYX, PXDN, EIF3G, NPM3, LINC02762, PPY, QSOX1, RBM14-RBM4, PRELID1, EHD1, ITGA3, SRRT, CLIC1, MMP9, MRPS2, SRMS, VAPA, RRP9, TIE1, MAPKAPK3, GRINA, NOP16, BUD23, EBNA1BP2, NTMT1,
MYEOV, CSF2, RRAD, CD40, ZNRD2, PFDN2, DYNLL2, PPP1R18, RHOG, NEDD4L, PTPMT1, OCIAD2, HGS, MAPKAPK2, SLAMF9, SYTL3, SYP, AHSA1, NOL6, IRAK1, BRINP2, EIF4EBP1, IL1A, CTPS1, BOP1,
RRP12, CCNI, COPZ1, KRT15, ARFGAP1, KCNN4, NOC4L, NOP2, CIAO2B, LSM10, TMSB10, RRP1B, RALY, IER3, TXNRD2, CTSE, ARF1, HSPA8, DVL1, IL11, CD63, SLC25A21, PLAU, BAK1, PSMB3,
OAZ1, PHB2, UBD, UCK2, SH3BGRL3, PHC2, ARL14, ARHGAP22, KISS1, ARPC4-TTLL3, EIF5AL1, TEAD4, IFRD2, SLC25A37, WDR46, CYTH4, PIM3, FOXD1, LTBR, TIMM50, RPS2, ATG101, ALG3, PYCR1, EXOSC5,
POLR3D, G0S2, ITGB5, NLRP3, PSMD8, MRPL4, TOMM22, LRRC59, MRPS26, EEF1AKMT4, MRTO4, MEAK7, DHX37, COTL1, TRIB3, PLPP2, TOMM34, RYR2, YKT6, MRPS34, TACC1, NR4A3, MYH6, PPP1R15A, TMED3,
SNU13, CSNK1E, LAPTM5, ARPC5L, FXYD5, SMTN, TRIM27, DESI2, EXOSC4, INF2, PSMD3, FARSA, RAC2, LSM7, LETM2, RELB, CDC37, RAB11FIP5, EIF3C, GPATCH4, SLC1A5, IL2RG, GALR2, SSR4, CDC42EP1,
ATAD3B, WDR1, MRPL41, ICAM3, NDUFAF8, CCND2, ZNFX1, SAA2, CD59, PPAN-P2RY11, GLRX, ADAMTS17, PUF60, SHC1, DMBT1, PES1, NDUFB9, UBTD1, DUSP2, TPST1, PLIN3, KHDRBS3, C8orf33, GSTP1, UBB,
LMNA, CIB1, SCYL1, ETNK2, SLC9A1, TRMT112, RANGAP1, CLPP, RELT, MED10, SEMA7A, LAMB3, IFITM3, CDC42EP2, S100A2, RABEPK, KCNMA1, ITM2C, MMP3, RGS3, GDF15, PGAM5, RHOC, MCAT, CCDC86,
ESM1, CAPN15, AURKAIP1, TMEM201, SLC7A5, PTRH1, ABHD2, WDR55, CHMP2A, CD81, SCO2, MYL12B, TMEM158, SPOCD1, GRB2, SEC61A1, RANBP1, FLNC, HPCAL1, PDRG1, NAA10, TMBIM6, SERPINB8, ANTXR2, ELOVL1,
SCAMP3, CEBPB, NANS, GAS2L1, SLC25A39, GAPDH, IMPDH1, GOLT1A, NSUN5, NXF1, PSMB6, FGF1, CCDC51, SZRD1, PUS1, TPM2, NDUFC2, NUDC, FRMD6, STX1A, SLC35G2, LAMA1, RACK1, EMILIN2, PLEKHG5,
NHP2, PPP1R35, PPIF, RPL8, PLOD3, CSRNP1, MAP7D1

Decreased expression (246):
TUBB, CLPTM1L, DHRS2, EDN2, TPM1, CPA4, MAGED1, MUSK, TMSB4X, PCLAF, AMPH, RRM2, LOXL4, CSDC2, C1QTNF2, SCD, EEF1A1, GABARAP, TPT1, TMEM37, TUBB2B, STMN1, PDLIM1, NOTCH3, TRIR,
DUT, FZD2, CXCL14, GINS2, MAB21L4, TGFB2, TUBA3C, ID1, ARL6IP1, PCLO, AP1M2, TOP2A, ARHGEF40, SSC4D, MTUS1, CRYAB, KANK2, JUND, GADD45B, MAP1B, TNNT2, CENPM, ERG28, ABLIM1, MCM3,
FSTL1, NAP1L1, TPGS2, AHNAK2, AKIP1, WNT11, GLS2, RPS4X, NREP, RHOBTB3, PMM1, RBP1, SOX4, RBBP4, CALM2, DDB2, PINK1, UCP2, ACKR3, CYB5A, E2F1, NPC2, ACAA2, SMIM29, GSTM4,
SH3BGRL, MXD3, NDN, RUSC1, PLCXD1, ALDH3B1, BEX3, GNAS, HAPLN1, CARHSP1, RIMS3, ZNF404, TUBB4B, LAMA5, TYMS, HSD17B4, RPL5, ZCCHC24, SPARC, B2M, PGM1, FADS2, TCP11L1, PDXK, MCM6,
RPL13A, LRRN1, HSPA1A, GSN, TMEM91, GAS6, RPL34, ANXA8L1, SERPINB6, IMPA2, ANXA10, JPT1, LRRC37B, RTN4R, ZXDB, PALLD, P4HA2, GNAI1, MMP24, CANX, C1orf198, EEF1D, TK1, FXYD6-FXYD2, WNT6,
RMI2, POLA2, FBXO5, LMCD1, THTPA, MSH2, ADRA1B, XPO1, ARL3, MBD4, RPL11, PTP4A3, MSMO1, EIF4EBP2, CBX5, C19orf81, GAREM2, MELK, ZKSCAN2, MAGED4B, TSPYL5, ELAVL1, ZSCAN2, RASA4B, SALL2,
NNT, KRT80, DDIT4, DNAJC21, SMPDL3B, CKLF, ADGRB2, TNNI3, RPL6, COL1A1, CLU, ENO2, CREB3L1, TEDC2, DPYSL5, CEBPD, MTA3, HMGB3, IDH2, MAPK9, GXYLT2, ARSI, FOXS1, PCDHB16, SDC2,
ADD3, MDK, TMSB15B, FAM20C, FAM168A, PXMP2, AKR7A2, POC1A, ERP29, PLCD1, SYNGR3, GPSM2, DAG1, HSPB1, FOXN3, XXYLT1, TZMP1, KANK1, TCF19, FAM171A1, SERPINH1, CKAP4, EDIL3, MCM7, APOBEC3B,
CTR9, PCGF5, ATP5IF1, BMP4, TEF, DCBLD1, PCK2, PXMP4, SPPL3, LAMTOR4, RPL3, PRKDC, ALDH9A1, CCNG2, NXN, MCM5, TUBA1A, RBM3, FOXO6, ATP6AP1, PRAME, RRAGA, CIAO2A, CFH, A1BG,
EID1, SOX12, CDC6, CNPY4, KYAT1, JUP, CCDC102A, SAC3D1, RPL23, ZNF395, RPL32, PAPSS2, ARF5, CMC4, NRM, PEX11B, GGA2, TCEAL2, RPL9, RNF187, ARHGEF17

Gene list: CA-68-TC79_1uM
Dose=1uM, Quinidine, P-Glycoprotein (MDR-1) Inhibitors;Sodium channel inhibitor targeting CYP2D6, CYP3A4, ABCB1, SCN1A, SCN2A (Novartis, 441074)
Link: https://pubchem.ncbi.nlm.nih.gov/compound/441074
